VRK2
Homo sapiens, Harmonizome dataset LINCS L1000 CMAP CRISPR Knockout Consensus Signatures

vaccinia related kinase 2. This gene encodes a member of the vaccinia-related kinase (VRK) family of serine/threonine protein kinases. The encoded protein acts as an effector of signaling pathways that regulate apoptosis and tumor cell growth. Variants in this gene have been associated with schizophrenia. Alternative splicing results in multiple transcript variants that differ in their subcellular localization and biological activity. [provided by RefSeq, Jan 2014] (NCBI Entrez Gene Database, 7444)

Link: https://ncbi.nlm.nih.gov/gene/7444
Set type: gene perturbation
Association: gene-gene associations by differential expression of gene A following perturbation of gene B
Measurement: gene expression by L1000 assay

Increased expression (249):
LSM5, EFNB2, HOPX, CA12, AOC1, CST7, HSPA1A, ECM1, RFTN1, MT1F, ODC1, MT1G, E2F2, TFF1, TFF3, LGALS4, AGR2, RRBP1, CXCL14, RPS4Y1, BASP1, IDH3B, IGFBP2, CANT1, CD320,
TARP, QSOX1, MT1M, PPP2R3C, GPNMB, SOCS2, PCNA, MBOAT7, PPP1R16B, SLC7A5, REG1A, MXRA7, UBE2S, CHAC1, RNF167, EIF1AY, MT1E, PKM, RABAC1, TPSAB1, JMJD6, SLCO4A1, DPP4, HOXB6, ATP8A1,
UBB, SUV39H1, GJA1, SLC2A1, CDC20, HSPB1, COL9A2, DSP, MT1H, CDH17, COA3, PIN1, NEDD9, PTPRCAP, CLTA, CHIC2, EIF4E2, SNRPB, SLC35A3, MICAL2, ATP5F1E, VEGFA, CLTB, ENC1, GRN,
FOSL2, CHMP4A, STOML2, KEAP1, NPRL2, TCTA, SERPINB6, NDRG1, RNPS1, DDIT3, MT1HL1, H1-0, NSFL1C, SNRNP25, NARF, MUC13, PRKCZ, TCL1A, SLC4A2, SPRED2, NPTX1, PXDC1, PACSIN2, RGS2, ELOVL1,
BCL2L1, XCL1, AUP1, RNF19B, DACH1, HPGD, CTSH, ADSL, MUC2, SPINK4, TIMM17B, RASGRP3, EMID1, NVL, DDX39A, REG1B, TMEM176A, OSBPL10, STUB1, PRF1, ARPP19, PLXNA2, CUTA, GADD45GIP1, CD8A,
HBD, TMEM158, RBM42, PSMF1, PRSS3, RANGAP1, NKG7, RAMP1, MAD1L1, FAM30A, MRPL46, ZGPAT, PKIG, DPM3, POLR2L, HGS, WDR13, SNCA, AKR7A3, PLA1A, POF1B, ABCG1, PRPF6, PPIE, IDO1,
AREG, ECI2, CTSW, DEF8, SAMSN1, MOSPD1, ARF3, ITGB1BP1, QPCT, SNRPG, MPRIP, EOLA1, TNFRSF14, GPX1, ENO3, CLIC3, ATP5MJ, TRIM28, COL2A1, GPR137B, UCHL3, PFDN4, CTSA, HK1, CHST2,
POLD2, ITPA, SPATA20, ATP5MC1, PLIN2, GRWD1, FOXG1, TPI1, PSMD3, UXT, HMOX1, UFD1, IL32, RGS1, SIK1, MRPS2, CCND2, CENPB, BATF, GNLY, RRP7A, SUPT5H, VAMP5, TRAPPC3, KRT20,
MPG, DRAP1, H1-2, DNAJB1, RNF43, PSMD13, DNAJC15, ERCC1, TIMM22, TACC2, EOLA2, BLTP2, SLC25A11, UBR4, DMAC2, TRAPPC6A, CAMK1, PCSK1N, DUSP3, CXCL13, P4HTM, UNC13B, HEPH, SDF2L1, ARSL,
ENO1, NDUFS8, H2AX, FKBP3, NOP56, BIK, RETREG2, ATP8B1, NAPA, FCER2, PSMB10, CPA3, APMAP, KANK1, CD19, MYBL1, ATP6V0A1, SH3BP4, ASCC2, CCL5, REPIN1, NUCB1, LRRC32, C1D

Decreased expression (249):
FABP4 SLPI KYNU ADD3 PIP LCN2 CAV1 LTF KRT23 HMGCS1 S100A8 S100A9 IFI16 IFI44L NTRK2 PXDN STEAP1 IFI44 CSGALNACT1 CHRDL1 SERINC5 C3 DPYD TACSTD2 HEATR1
HACD3 TFAP2C NLGN4X RXYLT1 CX3CR1 MGP TNFSF10 ME2 LTA4H GLTP SELL AZGP1 TNFAIP2 OLR1 MAFB CANX RBBP4 ABLIM1 F3 TAF9B CYBB ITGA6 UBR5 KRT7 SCGB1D2
ROBO1 CFD RDX FCN1 SCD SNAP25 CP OAS3 CFB COL15A1 GAS1 MAGEA3 PLSCR4 NFIB RCBTB2 LEF1 TMT1A HERC5 DNTT SELENOP CAV2 MDFIC CHST15 SNX7 EIF5A
RBMS1 APOBEC3A SCGB2A2 CES1 ARHGAP32 MAGEA12 FABP7 KIF20A TADA2A NIBAN1 CFI IFITM1 IGF2BP3 CRISP3 SCGB2A1 ASAP1 UBXN7 PSAT1 LAIR1 CD99 YIPF5 S100A7 GNAQ CXADR CASP10
FYB1 CD14 KRT15 AK4 NQO2 SRSF1 LRRFIP1 INPP4A NELL2 ADAM10 CLEC7A HCRTR1 INSR SHTN1 ELK3 RGS5 TRAM1 CXCL12 CFH ZBTB35 CKAP4 UGT2B28 OSMR ALOX5 ZNF423
LYN HNMT TBC1D9 NCK1 HLTF ZKSCAN1 VPS28 B4GALT6 DDX21 PHACTR4 WFDC2 EIF2S3 ADIPOQ SCNN1A CLEC2B CHI3L2 CPS1 SMARCA1 EIF5 VCAN SDC2 AZIN1 PLP1 CADPS2 MTA1
TFDP1 XIC YWHAZ BHLHE41 ST6GAL1 FNBP1 OAS2 ALDH1A3 ATAD2 FADS1 CDC14B PDP1 C2CD5 PALMD ATXN7L3B SPARC DMXL2 EMC2 IFIT1 DMTF1 PLAAT4 MARCKS CLCA2 NINJ1 PDGFRL
GATM IGF1 DKK1 CILP RUNX1T1 STEAP3 CAST CRLF3 LEPROT EMP1 ZNF281 SSPN DEFB1 ASPH ADH1B TMBIM6 HNRNPK FZD6 RARRES1 SORL1 GABRE CTSK ASRGL1 KIF14 MX1
FDX1 MAN2A1 BEX3 ISG15 DPP8 S100A2 OPHN1 CRK MAGEA4 LDLR MLLT10 HOXC6 RAP2B OLFM1 C5AR1 MXRA5 COL4A5 RTN3 TNC PSMD5 ADAT1 CLU SKAP2 PLAUR SERPINA3
TRIM14 SORD CALD1 VCL PMAIP1 PDE4B BCAT1 SLC22A4 SRSF6 NREP MMP7 KLF2 GLG1 ELP1 G0S2 PUS7 SPA17 PSMD10 LAMA4 RNF130 MTUS1 PRNP LPAR6 RIDA
